# MCF7 MK-5108 100NM 24H

Organism: Homo sapiens
Source: Enrichr library Sciplex Drug Perturbation Signatures 2025
Set type: genes differentially expressed after treatment with a drug or compound
Resource: https://jaspar.elixir.no/

Up-regulated or higher (499):
STK24 COBLL1 RRBP1 PSPC1 TMEM168 ESYT2 MDGA2 ZFYVE9 FOS RPL11 VCL TMEM120B ZNF236 ZNF217 BMP7 COL4A5 SLC25A13 ACTN4 FBXO22 MTHFD1L PEBP1 ERCC6L2 SLX4IP RPS18 CYSTM1
MRTFA ZNF79 CHFR GDNF ALCAM SRFBP1 KTN1 NBEAL1 MAML3 NSD1 GPRC5A TPCN1 DDX56 EIF2S2 ANK3 NEDD8 JUP PHF20 NXNL2 DDHD1 CUX1 HEATR6 MARCHF7 SETDB1 ABTB3
ABHD2 SYT12 SURF1 SLC7A5 APBB2 EIF1 RAB1A RHEB TRAK2 RPL37 DCAF5 PHB1 CDC14A YWHAE RPL28 MAP3K13 DAAM1 CERS4 SFXN1 ZNF609 SLC26A2 ATXN3 GPD1L DCP2 THADA
MCCC2 EXOC6 ATG16L1 H1-10 AREG SLC7A1 NUFIP2 SUMO2 BRF1 MZT2A TADA3 SSBP2 PODXL ZBTB20 RPS5 ZKSCAN1 URI1 BTBD1 ARHGEF3 LRP1B ARID4B NIPBL AHNAK CRIP2 RPS17
RAB10 SERP1 PACSIN2 MIPEP TAF7 LOC112694756 SARS2 B4GALT1 TNFRSF12A BCLAF3 RPS29 SPRED2 CXXC5 ATRX IP6K1 PLCB1 ITPKC MTREX ARID2 PARD6B RPS15 MPP2 SCAF8 ENPP1 MLPH
TMSB10 BZW1 ACYP2 STAT3 USP34 MINDY2 PCNX2 KMT2C OSBPL10 EPB41L5 CD59 PFDN4 GREB1 RHOD INSR KDELR1 PAFAH1B1 LARP4B ADAMTS19 QRICH1 PKN2 SLC4A7 SLC38A1 HSP90B1 NCOA2
PITPNC1 RAB31 REV3L CLNS1A PBRM1 STK38 NIPSNAP2 DENND4A SNX29 SPTBN1 ZMYM2 VPS72 USP32 STXBP5 TBC1D32 CAPN8 PCDH7 LRRFIP1 MXD4 PSME1 KIDINS220 YWHAZ AHCYL1 CLIP1 TRIP12
MAX UBE2H RPLP0 UGGT2 MSI2 RABEP2 ZNF292 RPL37A ATP1A4 UBE2G2 ZNF710 UBE3C UBE2B NKAIN1 RBPJ SND1 COL5A1 H4C8 CA8 KPNA6 ATOSA MYO1D GSPT1 RNF223 ATP6V1F
KRT19 MYO1E KITLG INTS8 TUFT1 ZMYM4 YME1L1 DOCK5 ITGB5 BAG6 ARHGAP12 DYRK1A SETD5 ZNF407 GPX4 SMAD3 DCLK1 YWHAB PTGR1 L2HGDH SGCG SGMS1 WWTR1 RALGPS1 FOXK1
GGA2 EIF2AK3 RNF115 H2AX UBR5 CTBP2 SLC30A5 PRKN USP25 CORO1B ACBD6 DHX9 ADISSP ACER3 UCP2 STAT6 CHORDC1 YPEL2 FNDC3B RALGAPA1 ESRP1 NRIP1 SUGP1 TBC1D9B NDUFAF6
SCCPDH CLDN4 PALLD PLPP1 SPAG9 RAD23B RERG NALF1 COX5B RPL15 RPL18A PCYT1A PRICKLE2 PDE4D CDPF1 MAVS ABTB2 TENT5A AKIRIN2 MYH9 MTDH PKIB ARIH2 CLTB NUP210L
SLC9A8 KRT80 TGFB1 RABGAP1L SDK1 NACC2 SEC16A PPP2R5E LOC102724023 TTC19 PACS2 ELOVL5 FXYD3 TPM4 CCT5 PCBP2 ABCA12 TTC28 HELZ VMP1 ITGA3 NAV2 TRPS1 BMPR1A RPL7A
ECHS1 MAPK6 RPL12 HLCS DLG1 TIMP3 RNF19A SERINC5 TOP2B UBE3B IRF3 ANXA2 EEIG1 COX6C SPIRE1 VGLL4 MRPL13 UBE2R2 RPL7 CTSD SERF2 TMEM164 SLC12A2 EIF2AK4 PRDX2
RGS6 TESK2 FBXO11 PSD3 ARID5B BIRC6 NCOA3 PHKG2 EHBP1 KIF23 RPL35A EVL ARIH1 RPS2 VPS54 CNNM4 IQGAP1 PDLIM5 TLK1 PDE8A ASTN2 SLC37A1 PKP4 MLLT10 SMARCD2
PARD3 KIAA1191 GNB1 THSD4 VAV3 TRIM37 CABLES1 ECPAS RPL13A PICALM HIF1A MREG DSTN RPLP1 SDC4 RNASE12 APMAP ZSWIM5 MGAT5 SYTL2 MAP3K7 PPM1H RPS16 MYOF MAST4
CCDC6 IPO7 ATP6V0B MACROD1 METTL2A ETF1 FRS2 PKM ZNF791 PABPC1 DDB2 PCSK6 LAPTM4B HS6ST3 IDE MIDEAS TASOR2 TFF3 MLLT3 MYO5A NOXA1 DCAF4 CCDC7 EEF1A1 GLI3
ERBB3 CSDE1 SH3D19 TUBGCP5 NIBAN2 MDM2 NFX1 PSEN1 PAWR KDM4B ITM2C RPL29 ADAMTS17 WDR26 TM9SF4 BCL2L13 RPL30 MLXIP PPM1D EGR3 CUL3 PIK3R1 TPI1 ENTREP1 ATXN1
PTPRK PHACTR4 MACC1 EEF2 CCNI TBX2 RPS19 FUT8 ALG13 NEBL KRT8 NOS1AP RPS3 STXBP3 OSBPL8 TFF1 PRPF8 NACA EIF4A1 CASK FAM168B SLC13A3 LGALS3 RPS8 HNRNPH1
FLNB MARCKSL1 NRAS EIF3H STARD13 FOXK2 SLC25A39 CTNNA1 CALR BICD1 MAZ EGR1 UBTF IGSF1 JPT1 JAK1 RREB1 AHCY PGR FOXO1 RAN UBL4A NHS AUTS2 ITCH
LRCH1 ACER2 MCC ETFA SRGAP1 VCP RAP1B ARFGEF3 LNX1 PITPNA TAC4 ITFG1 KIAA1217 PDCD4 SULF2 RHOC MARCHF10 H3-3B RBM3 ZMYND8 NFATC2 PJA2 BCL2 ATP8B1

Down-regulated or lower (500):
AACS, ACLY, ADAR, ADD1, ADGRG6, AGFG1, AGO2, AGR2, AKAP9, ALG8, AMZ1, ANAPC5, ANKRD17, ANKRD26, ANKRD28, ANKRD36C, AP1G1, AP1M2, AP2M1, AP3B1, APLP2, ARCN1, ARFGEF1, ARID1B, ARL6IP5,
ARMC9, ARSG, ASH1L, ASPM, ASXL2, ATAD2, ATP2B1, ATXN10, BARD1, BAZ1A, BAZ2A, BBLN, BCAS1, BCAS3, BCAS4, BCLAF1, BDP1, BLTP1, BLVRB, BPTF, BRCA1, BRCA2, BRD2, BRI3BP, BRIP1,
BRWD1, BST2, BTBD9, C2CD3, CACNG4, CADM1, CADPS2, CALCOCO2, CAMK2D, CANX, CBX5, CCDC170, CCT2, CCT3, CCT7, CD151, CD63, CDC27, CDK4, CDK5RAP2, CDT1, CELF1, CELSR1, CENPP, CEP128,
CFAP97D1, CFDP1, CHD8, CHLSN, CKAP2, CKAP5, CLASP1, CLIC1, CMTM4, COG4, COX6A1, COX6B1, CRK, CRTC1, CSE1L, CST3, CTCF, CYBA, CYRIB, DARS1, DCAF10, DCDC2, DCPH1, DDX46, DDX6,
DENND1A, DHTKD1, DIAPH1, DIP2B, DIS3L, DNAJC2, DNAJC5, DNASE2, DNM1, DOCK9, DPY19L4, DSCAM, DSTYK, EIF2AK2, EIF4B, EIF4G1, EIF4G3, ELAPOR1, ELF2, ELOF1, ELP2, EMC10, EMCN, EMP2, ENAH,
ENO1, EP400, EPHA4, EPHA7, ESR1, FAM168A, FAM204A, FAM217B, FANCA, FANCC, FANCD2, FANCI, FAU, FBXL17, FIGN, FNBP1, FOXJ3, FOXP1, FTSJ3, FUBP3, FUS, FZR1, GABPB2, GALNT6, GAPVD1,
GATA3, GDPD1, GFRA1, GINS2, GIPC1, GK5, GMPS, GNAS, GOLGA2, GORASP2, GPATCH2, GPATCH8, GPC6, GPR137C, GRHL2, GTF2IRD1, GTF3C1, GTF3C2, H3C4, HACD2, HACD3, HADHA, HDAC2, HDLBP, HELLS,
HMCN1, HMGCR, HNRNPA2B1, HNRNPAB, HOOK3, HS3ST3A1, HSP90AA1, HSPB1, ICE1, IDI1, IFI27, IFI6, IGF1R, IGFBP5, ILKAP, IMMP2L, INTS1, INVS, IPO9, IRS1, ISG15, ISOC1, ITGAV, ITGB1, JARID2,
KANSL3, KAT6B, KATNIP, KDM2A, KDM3B, KHDRBS1, KIAA0232, KIAA1958, KIF20B, KIF2A, KIF4A, KIF5B, KMT2E, KNTC1, KPNB1, KRIT1, KRT18, LARGE1, LARP1, LCOR, LDAH, LGALS3BP, LLGL2, LMBR1, LNPEP,
LONP2, LPCAT1, LRRFIP2, LYPD6, MACF1, MACROD2, MAGI3, MALRD1, MAP3K2, MAP4K5, MAPK9, MAST2, MASTL, MBNL1, MCM10, MCM6, MCM9, MED12L, MED13, MED15, MEF2A, METAP2, MGA, MGMT, MIB1,
MIS18BP1, MKI67, MLEC, MOB1A, MPHOSPH10, MPHOSPH9, MPP3, MRTFB, MSH2, MUSK, MYB, MYBL1, MYCBP2, MYL12A, MYO5C, MYO9A, NADK, NAP1L4, NCAPD2, NCAPG2, NCOA6, NCOR1, NDUFS1, NF1, NFATC2IP,
NFE2L1, NFIB, NHSL1, NME1, NOL11, NOP58, NPEPPS, NPLOC4, NR2F2, NR6A1, NRCAM, NRG3, NSD2, NSMCE2, NT5C2, NUCB1, NUCKS1, NUP214, NUSAP1, OGDH, OGT, OXR1, PA2G4, PACS1, PAPOLA,
PBX3, PCDHB16, PCGF6, PCLO, PDE7A, PDS5A, PDS5B, PERP, PIEZO1, PIGU, PLCB4, PLEKHF2, PLXDC2, PMEPA1, POC1B, POLR1A, POTEF, PPCDC, PPDPF, PPFIA1, PPP1R12A, PPP1R13B, PPP3CA, PRIM2, PRKAR2A,
PRKCE, PRKD2, PRKDC, PRMT7, PRPF40A, PRRC2B, PRRC2C, PRSS23, PSMA7, PSMB2, PSMB7, PSMC5, PSMC6, PSMD1, PSMD2, PTBP2, PTBP3, PTDSS1, PTGES2, PTPN1, PTPRA, PTPRF, R3HDM2, RAB5B, RAD18,
RAD23A, RAD51B, RAD51C, RAI1, RAPGEF1, RAPH1, RBL1, RBM15, RBM47, RBM8A, RC3H2, RFWD3, RGS3, RMND1, RMND5B, RNASE3, RNF213, RNF216, ROCK1, ROCK2, RPL38, RPN1, RPRD2, RPS11, RTF2,
RTN3, SAMD8, SAMD9, SBF2, SCD, SEC23A, SEC63, SETD3, SFPQ, SH3RF1, SIK3, SIPA1L1, SKA2, SKP1, SLC16A6, SLC1A5, SLC35E1, SLC38A2, SLC6A14, SLC9A2, SLF2, SMARCA4, SMARCC1, SMC4, SMYD3,
SNRNP70, SNRPA1, SPIDR, SPNS1, SPTSSB, SRGAP2B, SRMS, SRPK1, SRPK2, SRRM2, SRSF9, ST6GALNAC2, STAT1, STAT2, STC2, STIL, STIM2, STMN1, STRN3, SUCLG2, SUMF1, SUMO1, SUPT16H, SYNE2, SYNJ2,
TACC3, TACSTD2, TAF15, TANC2, TBC1D5, TBC1D9, TBL1XR1, TCFL5, TCOF1, TENM3, TEX2, TFRC, TGOLN2, THRAP3, THRB, TIAM1, TIMELESS, TMBIM6, TMCC1, TMEM245, TMEM41A, TMF1, TMPO, TNPO1, TNRC6A,
TOP2A, TPR, TRAPPC9, TRIM14, TRIQK, TRUB2, TTLL10, TUBB, TUBB4B, TUBD1, TXNIP, UBAP2, UBE2E1, UBE2K, UBE4B, UEVLD, UQCRH, USP1, USP14, USP37, VAPB, VPS13B, VPS51, VSIG10, VTI1A,
WAPL, WASF2, WASL, WDFY1, WDHD1, WDR33, WWOX, XBP1, XPO4, XPOT, XRCC2, XRCC3, XRCC6, YLPM1, ZBTB1, ZC3HAV1, ZCCHC7, ZFHX3, ZFR, ZMYND11, ZNF248, ZNF652, ZNFX1, ZNRF1, ZRANB3
